Organism: Mus musculus
Source: Enrichr library HDSigDB Mouse 2021
Set type: gene signatures collected for Huntington's disease research
Resource: https://www.hdinhd.org/

Genes (85):
Adcy1 Alox12b Ano3 Anxa11 Arc Atp2b1 Bambi Brinp1 Btbd9 Cabp7 Calb1 Camk2n2 Camkv Cap2 Cdc40 Chgb Chst1 Cirbp Cnksr2 Cpne9 Cracdl Ctxn1 Ddn Drd5 Enc1
Gabra5 Gabrd Galnt17 Git1 Glis3 Gng4 Gpd1 Gpr63 Grin2a Homer3 Hspa1b Htr1b Htra4 Iqgap2 Itpka Jph1 Kalrn Kcnh3 Kcnk4 Kctd4 Lct Lurap1l Lyst Mast3 Matn2
Myo5b Nfya Npnt Nptx1 Ntsr1 Olfm1 Olfm2 Penk Pitpnm2 Plch2 Plekha2 Plk5 Prkcd Prnp Psrc1 Ptgs2 Ptk2b Rasd2 Rasgrp1 Rasl10a Rfx3 Scn9a Septin5 Sort1 Sstr4
Strip2 Stxbp6 Sv2c Tafa1 Trpc6 Vwa3b Wasf1 Wfs1 Wipf3 Zmynd8

Gene set: Expression In Hippocampus Of 10 Wk N171-82Q HD Mice GSE44306
Study: GSE44306
